Organism: Homo sapiens
Source: Enrichr library LINCS L1000 Chem Pert
Set type: genes differentially expressed after treatment with a drug or compound
Resource: https://clue.io/

Up-regulated or higher (52):
ABCG1 CLN5 ALOX5AP ADH5 ATP6V0E1 ADRB3 ASIC2 NEDD4L MELK CHRNB1 PCM1 FBXL6 DHRS2 GUCY1B1 APEH DNAH3 ATP2B1 ADGRB1 LST1 CPS1-IT1 CCL19 ATG3 GSDME BMP7 TRIM13
ALMS1 ALDOB NALF2 FBXL12 TMEM109 BAHD1 GULP1 OPLAH BEND5 WDR26 GOLGB1 ARFIP1 CIB2 LSM14A RETREG2 COPZ2 LGI1 AK2 BABAM2 DRD1 TMEM267 CACNB1 PPIG GUCY1B2 NTRK2
CD6 ATP2B2

Down-regulated or lower (76):
ZXDC, ZWINT, PTMA, WNT7A, FSD1, CPD, MPP3, CAPG, FAM182B, IL13RA1, TM4SF1, CHAC1, NFATC3, NR0B1, TAPBPL, ZWILCH, DUSP7, FOXC2, KAT7, RELB, KIF22, PRPF4, CERK, KRT4, LLPH,
IGHM, SFRP1, TAFAZZIN, SPICE1, RBKS, ITGB1BP1, MPZL1, NOX4, SLC25A13, DECR2, YME1L1, ASPN, SEC63, SIGLEC8, PTPN21, ZSCAN5A, GPC4, KHDRBS3, CLINT1, MYCBP, JAG2, CXCR4, ASGR2, ENDOU, ANK1,
H2BC8, CALY, WSB2, HUS1, EIF3K, PPP1R14B, DEFB1, ZSCAN32, CEP76, MAPRE3, IFNA14, ZXDB, PRPF18, TG, NR0B2, LHX1, ZKSCAN5, RGS9, MLEC, DNMT1, CHKB, AAGAB, TSKU, EXOSC4, INTS9,
DTX2

Gene list: CPC011 A375 6H-tacrolimus-10.0
